Organism: Homo sapiens
Source: Enrichr library L1000 Kinase and GPCR Perturbations
Set type: genes differentially expressed after knockdown, knockout, mutation or overexpression of the named gene
Resource: https://clue.io/

Up-regulated or higher (300):
ABCB9, ABCD4, ADAM18, ADAM20, ADAM22, ADCY9, ADGRV1, AGFG2, AKAP13, ALMS1, ANGEL2, ANK1, ANKMY1, AP3M2, APAF1, AVP, BAHD1, BAP1, BBS9, BTBD7, C19orf73, C1orf159, CA5B, CACFD1, CACNG5,
CCDC33, CCDC85B, CCNH, CCR6, CDK9, CEBPB, CEMP1, CEP250, CEP290, CERNA1, CHRNB4, CLCN2, CMTR1, COLEC10, COLQ, COPS2, CPLX2, CPS1-IT1, CPSF4, CSF2, CSNK1E, CTAG2, CUL7, CUL9, CYLC1,
CYLD, CYP2F1, DCAF13, DCAKD, DCTN1, DIO3, DKFZP434C153, DLGAP4, DMC1, DMP1, DNAAF8, DNAJC11, DNAJC28, DNAJC4, DNM2, DRICH1, DUSP26, ECE1, ELAC2, ELK1, ELK4, ENTPD6, EPOR, ERCC5, ERICH1,
EXOG, EYA3, FAM66D, FASTKD4, FBXO11, FBXO41, FEV, FLJ13224, FMO6P, GDF11, GDF5, GLP1R, GOLGA6A, GPRIN2, GRIP1, GRM6, GTF3C2, GTPBP1, H2AC15, HBP1, HCG4, HECW1, HERC2, HLA-DMA, HLA-DRA,
HPCAL4, HPS1, HTR2C, HTR5A, HTT, IDI2-AS1, IDUA, IFNA5, IFNA6, IFT54, IGF2R, IKBKB, INSL5, IQSEC3, JMJD7, KCNA4, KCNJ4, KCTD13, KIR3DX1, KIT, KLC2, KRI1, LAMA1, LETM1, LIMD1,
LIMK1, LMO1, LOC100130331, LOC100130741, LOC100272228, LOC100294145, LOC100506653, LOC100507009, LOC100507164, LOC441601, LOC646934, LOC729164, LPCAT3, LRRC41, LUZP2, LYPLA2, LYPLA2P1, MACO1, MANBA, MAPK8IP3, MAPKAPK5, MATN1, MCM3AP, MIER2, MSL3,
MTA2, MUL1, MYL5, MYOG, NECTIN1, NELFA, NENF, NKX3-1, NOP16, NPHP1, NPY2R, NR1I2, NR6A1, NSD1, OCLM, ODAD2, ONECUT1, OPRK1, OR7C1, OR7E24, OTUD4, PAK4, PARP11, PAX5, PCDH1,
PCDHA5, PCSK7, PDX1, PEX16, PEX5L, PHF1, PHF14, PHF2, PLA2R1, POFUT2, POM121, POU6F1, PPAN, PRDM2, PRDM9, PRKN, PRMT2, PRO2012, PSG1, PSG2, PTCD1, PTPRT, PVT1, RAB9BP1, RABEP2,
RABGAP1L, RAG2, RARS2, RBM19, RBM26, REL, RFX3, RGS12, RIMS3, RNF122, RNF2, RPAIN, RPS19, RPS28, RPS6KA6, RREB1, SEMA3D, SETD4, SLC13A4, SLC14A2, SLC15A1, SLC18A1, SLC19A4P, SLC24A1, SLC25A14,
SLC25A30, SLC26A2, SLC35D1, SMAD3, SPATA2, SPATA31C2, SPEF1, SPOUT1, SPTBN2, SPTLC3, STK38, STMN3, STYK1, SYT12, TAAR2, TAAR5, TAF6, TBKBP1, TBL2, TBX6, TESMIN, TEX13A, TFEB, TIMM8A, TMC7,
TMEM74B, TNFRSF8, TNIP2, TNXB, TP53AIP1, TRAK1, TRAPPC9, TRIM13, TRMT61A, TRMT9B, TRPV5, TSC22D2, TTLL5, TYRO3, UBE3A, UBXN1, UBXN6, ULBP1, UNC5C, URB1, URB2, USP5, UTP25, VPS13B, VPS41,
VPS45, VPS50, VPS52, VPS53, WDR4, WNT8B, ZBTB7A, ZFAND5, ZNF132, ZNF141, ZNF197, ZNF208, ZNF214, ZNF254, ZNF280B, ZNF3, ZNF324B, ZNF358, ZNF384, ZNF460, ZNF493, ZNF562, ZNF780B, ZP2, ZPR1P1

Down-regulated or lower (300):
CBX8 HIRIP3 APTX KIFC3 SLC25A6 MLL4 OMP RPL13A ARIH2 MR1 NRF1 NIT1 RPS4X KRT36 STRN APEX1 MRPL57 SMG8 GLE1 DHX16 ARL2BP SGCB MS4A2 ARK2N RPSA
SLC12A3 GPX5 PLP2 PSMD7 GGA1 P2RY1 CRHR1 TRIP11 FRMD4B GDF15 BTD OBP2A PCBP1 SOX1 METTL13 CHRNE PAX8 TNFSF12 RAB27B CD68 SRCAP MYO7A H3-4 FARS2 SIGMAR1
GABBR2 RPS12 ABCB8 PGS1 CCDC82 CHD9 UBTF MAFK C14orf93 SNX16 PRDM8 EXTL1 ARFRP1 DNAJB12 CFL1 TRAF2 TEX261 TRPM3 SPTLC2 SLC8A1 FAM76A TMEM80 KRT18 SNTB1 DBF4B
TASOR PCNA RRP7A TRIM25 WDR25 RPS16 POLDIP3 PPY2P SFPQ RAD54L2 ROR2 GPR12 PTGES3 ZNF839 PSG11 LMTK2 SEC24D CABP2 H2BC11 CDKL5 HOXC13 OR1F2P SLC68A1 KIF18A SPAG9
MED20 KLHL28 PTTG3P NAB2 PKNOX1 CCDC30 ATAD5 NRBP1 NDUFB3 PIGO TWF1 WDR5B CCT5 FANCA NUP93 ABCC9 TGFBR1 FH LHB MXD1 ARHGEF12 AVPR1A INSRR CLTC SLC2A4
DSCC1 C2CD5 GGA3 MTNAP1 PSG9 BUB1 SETDB1 NUDT21 GEMIN2 NDUFAF5 CALCR HNRNPC SORBS1 GLP2R CNTN6 ASIC4 CRYBA4 SNRPC MC1R GJA9 EIF4G2 POM121L9P RHOA FOXD2 CYTH4
CHM KIAA0408 GALK1 MC3R KLHL22 TRIM3 SPART DDX28 CHAT NUP133 FHL5 ATP9B CHRNA10 LAP3 LIM2 DCAF7 NRAS NOP56 LOC100506469 RRP1B RXRB SLC2A11 SMC2 PCDHGA9 EEF1A1
PYGO1 DEPDC1 BRCA1 PRMT7 RAN GPR31 LMAN2 NIPAL3 RPL41 ATG3 HNF1A DOK3 PIWIL2 NDST2 MBTPS2 RPS6 EIF2B2 QPCTL GTSE1 BAIAP2 LIPE ACOX1 LILRP2 TMSB10 MICOS10P1
CLIC4 LRCH1 ROCK1 SIGLEC8 H1-6 CTCF EIF2S2 EWSR1 LOC100287590 TMEM59L GP9 ACTG1 MAPK14 PSMD9 PIN4 IREB2 APBB1 RSU1 SHMT1 AGRP RNFT1 CGGBP1 SS18 GJA5 FSHB
COX11 GRIA4 NPHS1 DR1 TAOK1 H3C3 GTF2H1 PDE4D FAM149B1 RECQL5 CCT8 GCM1 SMAD9 BRF1 NKX6-1 RBBP9 KRT19P2 NUDT13 ERC2-IT1 MKRN3 FBXW10B PPP2CB SYN3 YY2 PRUNE1
PFN1 ACBD3 LOC79015 IL17RC GGCX FBXO24 SLC37A4 SLC12A4 YIF1B GLRA1 WDR59 SPDL1 GFRA2 POP4 ATRN MRPS14 COL19A1 RHBDD3 SLCO2B1 DDX51 CMKLR1 CD300A EEF1G RDX IFNB1
CMKLR2 C11orf58 RPS29 BHLHE40 DHX29 PGP ERI2 HOXD10 TPT1 NIF3L1 FIRRM MAML3 RPL7 SRSF1 LAIR2 GALR1 HOXD12 NCAPH2 COL4A3 PRKAA2 GSTCD CACNA1B DNASE1 KIF24 RPS13

Set: GPRC5A knockdown 96h HEPG2
